Organism: Homo sapiens
Source: CM4AI KOLF21J CRISPRi Gene Perturbation Atlas, Harmonizome

Up-regulated genes (205):
ADAD1, ADAM12, ADAM18, ADGRA1, ADRB1, AMTN, ANKRD55, ANKRD62, ANTKMT, AOC1, ARRDC5, ASB12, ASIC3, BCL2A1, BEST3, BMI1, C1orf105, C1orf232, C9orf57, C9orf78, CALHM4, CAMKMT, CARD6, CARD9, CARNS1,
CBLN3, CD248, CD80, CDC20B, CDH19, CDKN2A, CDSN, CFAP107, CFAP126, CHRDL2, CHRNA9, CMKLR1, CNTFR, COQ8A, CORO6, COX7B2, CPA3, CST7, CXCL13, CXCL14, CXorf65, DAW1, ELOVL3, ENTPD8, EPHX3,
EPN3, ERICH3, F7, FAM47E, FGR, FOXC2, FSCN2, FZD1, GATA5, GDF10, GDPD4, GJA9, GOLGA6B, H2AC1, HAL, HAS1, IGFL4, IL13, IQCN, IRAG2, ITIH4, ITPKA, JAML, KCNJ6, KLK4,
KRT15, KRTAP5-11, LCN1, LCT, LGALS4, LIF, LIPC, LMOD2, LOC107986837, LRFN2, LRIG1, LRRC25, LUZP2, MAP3K19, MAT2B, MEIS2, METTL24, MGARP, MGAT4A, MILR1, MPO, MROH6, MRTO4, MS4A5, MTARC1,
MUC1, MUC16, NANOS2, NBPF20, NDRG1, NFILZ, NOC2L, NPPC, NUDT18, NUGGC, NXPH3, NYX, OPRM1, OR2AE1, OR2T8, OR52A5, ORM1, OTUD6A, PABPC1L2A, PAFAH1B3, PAGE4, PCDHB8, PCDHGA7, PDCD1, PDE12,
PGM5, PIK3C2G, PLA2G4E, PLA2G5, PON3, POTEF, PRR18, PRR35, PRRX1, PRSS38, PRSS53, PSMA8, PTGER2, PVRIG, PYGL, R3HDML, RAB6B, RALGDS, RASGRF1, RBBP8NL, RIMOC1, RNF39, RP1, RUFY4, RUNDC3A,
SAMD5, SCGB1A1, SCNN1B, SGCG, SIX1, SLC34A1, SLC36A2, SLC46A2, SMCO3, SNAI2, SPAG6, SPATA22, SPATA9, SPINT3, SPMAP2L, SST, SYT15, TAS2R43, TBX15, TBX4, TC2N, TCN1, TEX12, TEX35, TGM3,
TLDC2, TMEM156, TMEM184A, TMIE, TMPRSS12, TMPRSS3, TMT1A, TP53I13, TPM1, TRIM75, TUBA3D, TUBB8B, TWIST1, UBE2D4, UBE2U, ULBP1, UPB1, WDR87, WNT5B, XCL1, XG, ZAP70, ZC2HC1B, ZC3H12D, ZCCHC12,
ZFP69, ZNF471, ZNF648, ZNF843, ZSCAN5B

Silenced gene: ZNF814
